# Valdecoxib_NCI-H2030

Organism: Homo sapiens
Source: Harmonizome dataset Tahoe Therapeutics Tahoe 100M Perturbation Atlas
Set type: drug perturbation
Association: gene-drug perturbation associations by differential expression of gene following drug perturbation
Measurement: gene expression by RNA-seq

Valdecoxib perturbation in NCI-H2030 cell line (Tahoe Therapeutics)

Increased expression (100):
- HSP90AA1 (heat shock protein 90 alpha family class A member 1)
- TXNRD1 (thioredoxin reductase 1)
- TOP2A (DNA topoisomerase II alpha)
- HSP90B1 (heat shock protein 90 beta family member 1)
- HSP90AB1 (heat shock protein 90 alpha family class B member 1)
- ERRFI1 (ERBB receptor feedback inhibitor 1)
- PABPC1 (poly(A) binding protein cytoplasmic 1)
- TPM3 (tropomyosin 3)
- NPM1 (nucleophosmin 1)
- PPP3CA (protein phosphatase 3 catalytic subunit alpha)
- BIRC3 (baculoviral IAP repeat containing 3)
- WDR43 (WD repeat domain 43)
- ERBIN (erbb2 interacting protein)
- CRIM1 (cysteine rich transmembrane BMP regulator 1)
- ITGB1 (integrin subunit beta 1)
- RPS4Y1 (ribosomal protein S4 Y-linked 1)
- VIM (vimentin)
- GPRC5A (G protein-coupled receptor class C group 5 member A)
- RBM39 (RNA binding motif protein 39)
- SYNCRIP (synaptotagmin binding cytoplasmic RNA interacting protein)
- ECT2 (epithelial cell transforming 2)
- AKAP12 (A-kinase anchoring protein 12)
- SRGAP1 (SLIT-ROBO Rho GTPase activating protein 1)
- HSPA5 (heat shock protein family A (Hsp70) member 5)
- RASAL2 (RAS protein activator like 2)
- HNRNPU (heterogeneous nuclear ribonucleoprotein U)
- CALM2 (calmodulin 2)
- RTN4 (reticulon 4)
- AP2B1 (adaptor related protein complex 2 subunit beta 1)
- SLC38A2 (solute carrier family 38 member 2)
- UBASH3B (ubiquitin associated and SH3 domain containing B)
- TPD52 (tumor protein D52)
- PAWR (pro-apoptotic WT1 regulator)
- KIF5B (kinesin family member 5B)
- CHN1 (chimerin 1)
- XRCC5 (X-ray repair cross complementing 5)
- TRIO (trio Rho guanine nucleotide exchange factor)
- ACACA (acetyl-CoA carboxylase alpha)
- CANX (calnexin)
- MLLT10 (MLLT10 histone lysine methyltransferase DOT1L cofactor)
- PPP2R2A (protein phosphatase 2 regulatory subunit Balpha)
- FNBP1L (formin binding protein 1 like)
- APP (amyloid beta precursor protein)
- COPA (coat protein complex I subunit alpha)
- HNRNPH3 (heterogeneous nuclear ribonucleoprotein H3)
- RAD21 (RAD21 cohesin complex component)
- SPTBN1 (spectrin beta, non-erythrocytic 1)
- YME1L1 (YME1 like 1 ATPase)
- STAT3 (signal transducer and activator of transcription 3)
- CYRIB (CYFIP related Rac1 interactor B)
- COG5 (component of oligomeric golgi complex 5)
- HNRNPA2B1 (heterogeneous nuclear ribonucleoprotein A2/B1)
- MKLN1 (muskelin 1)
- ETS1 (ETS proto-oncogene 1, transcription factor)
- ASPH (aspartate beta-hydroxylase)
- NTN4 (netrin 4)
- MARCHF6 (membrane associated ring-CH-type finger 6)
- HSPA8 (heat shock protein family A (Hsp70) member 8)
- KPNB1 (karyopherin subunit beta 1)
- RAB18 (RAB18, member RAS oncogene family)
- RAB10 (RAB10, member RAS oncogene family)
- YWHAZ (tyrosine 3-monooxygenase/tryptophan 5-monooxygenase activation protein zeta)
- PFDN2 (prefoldin subunit 2)
- FGB (fibrinogen beta chain)
- SEMA3C (semaphorin 3C)
- PTP4A1 (protein tyrosine phosphatase 4A1)
- RNF145 (ring finger protein 145)
- HERC4 (HECT and RLD domain containing E3 ubiquitin protein ligase 4)
- PRRC1 (proline rich coiled-coil 1)
- CLTC (clathrin heavy chain)
- MAPK8 (mitogen-activated protein kinase 8)
- MEMO1 (mediator of cell motility 1)
- TOP1 (DNA topoisomerase I)
- RBPJ (recombination signal binding protein for immunoglobulin kappa J region)
- UBR5 (ubiquitin protein ligase E3 component n-recognin 5)
- EIF1 (eukaryotic translation initiation factor 1)
- PDIA6 (protein disulfide isomerase family A member 6)
- ARHGAP29 (Rho GTPase activating protein 29)
- DYNC1H1 (dynein cytoplasmic 1 heavy chain 1)
- CSNK1A1 (casein kinase 1 alpha 1)
- PJA2 (praja ring finger ubiquitin ligase 2)
- VMP1 (vacuole membrane protein 1)
- SPAG9 (sperm associated antigen 9)
- ANLN (anillin, actin binding protein)
- HNRNPC (heterogeneous nuclear ribonucleoprotein C)
- SEC23A (SEC23 homolog A, COPII component)
- BAZ1B (bromodomain adjacent to zinc finger domain 1B)
- NCOR1 (nuclear receptor corepressor 1)
- BUB1 (BUB1 mitotic checkpoint serine/threonine kinase)
- ENAH (ENAH actin regulator)
- ZFAND3 (zinc finger AN1-type containing 3)
- ARL6IP1 (ARL6 interacting reticulophagy regulator 1)
- HNRNPR (heterogeneous nuclear ribonucleoprotein R)
- BZW1 (basic leucine zipper and W2 domains 1)
- NCKAP1 (NCK associated protein 1)
- ARPP19 (cAMP regulated phosphoprotein 19)
- ADAM17 (ADAM metallopeptidase domain 17)
- YWHAE (tyrosine 3-monooxygenase/tryptophan 5-monooxygenase activation protein epsilon)
- UBA6 (ubiquitin like modifier activating enzyme 6)
- CCT5 (chaperonin containing TCP1 subunit 5)

Decreased expression (100):
MT2A, PDE4D, GAPDH, GRAMD1B, FTL, TMSB10, ROBO2, THSD4, FTH1, DOCK4, GBE1, RPL23, RPLP1, PITPNC1, EGR1, WWOX, RPS19, PFN1, IGF2, RPL35A, RPL36, IER3, BASP1, SMOC1, CMIP,
ARHGAP26, RPS29, RPS21, IMMP2L, IGFBP3, ACTG1, RPL28, PHLDB2, RPS16, RPL19, SHANK2, RPL9, SAMD4A, BICC1, ATP5F1E, MAML3, RAD51B, EFNA5, RPLP2, RPS8, RACK1, NNMT, FOXP1, RAB7A, RPS27,
FNDC3B, AGAP1, ELL2, CCL5, MCL1, MTHFD2L, LOC112694756, RPS5, FLNA, RPS15, ZSWIM6, HMGB1, POLR2A, CDK2AP2, ITGA2, SEMA3A, PDE10A, RPS20, VPS13B, TFPI2, TPT1, GRB10, RPS13, INHBA, NDRG1,
KCNMA1, MTHFD1L, SLC25A37, ANGPTL4, DDX17, NAALADL2, FLNB, RRM2, LRBA, PRKD1, OSMR, SOD2, RUNX1, PRDX1, RPL30, RBMS3, CYP24A1, PSMA7, SERF2, ZEB1, RPL36A, BRD2, UBA52, UQCRB, COX4I1
